Organism: Homo sapiens
Source: Harmonizome dataset Tahoe Therapeutics Tahoe 100M Perturbation Atlas
Set type: drug perturbation
Association: gene-drug perturbation associations by differential expression of gene following drug perturbation
Measurement: gene expression by RNA-seq

Increased expression (100):
EEF2, VEGFA, GBE1, EGFR, PRKG1, FN1, FLNB, NDRG1, ASPH, TEAD1, FTH1, APLP2, ERO1A, TPK1, PKM, EFNA5, IMMP2L, SLC2A3, PLOD2, YWHAZ, SPTBN1, HSPA5, ERRFI1, CD55, UBE2E1,
TPD52, FNDC3B, RBM39, EGLN1, RBPJ, FGFR1, HIVEP2, TSHZ2, TMF1, NAMPT, MEIS2, TAF15, RAB7A, LPP, ATP11A, SF3B1, SEPTIN9, CRIM1, SEC31A, TBC1D5, FOS, NEDD4L, TIPARP, RNF130, HERC4,
LRRFIP1, EGR1, IGF2BP2, P4HA1, LGR4, TCF12, NPAS2, CSNK1A1, FLNA, MIMS1, ITGB1, FAM13A, VCL, BRD2, FKBP10, CTBP2, GPRC5A, RAD51B, COG6, SOD2, STC1, MYH9, TNIP1, ELL2, RRBP1,
EIF2AK3, RAD23B, DIPK2A, HELZ, SLC2A1, DSCAM, TMSB4X, SLC38A2, REV3L, PLEC, RLF, PIK3C2A, SLC13A3, JUN, ABCF1, ASXL1, DYNC1H1, PDIA3, MAML3, TCOF1, PSMD2, ATP1B3, GPC6, LSM14A, IRF1

Decreased expression (100):
VIM GAPDH MEST PTMA RPS6 UBC CENPF HMGB2 RPS8 ARL6IP1 PCBP2 RPLP1 RPS27A MGP BCOR RPS12 IER3 SMC4 PEG10 NIPBL TPX2 ENO1 SRPK2 HMGA2 RPL23
TOP2A ARID1B RANBP17 TMSB10 RAD21 GSE1 RPL28 MED13L TNPO1 RPS10 CENPE ZFAND3 ZNF292 DEPDC1B ACTG1 RPL35A RPL26 FAF1 RPL17-C18orf32 HMGB1 KIF11 ASPM MKI67 SEMA6A RPS14
RPS24 ENAH AKR1C2 MSRB3 PHTF2 SYNE2 PABPC1 NUCKS1 RACK1 KIF20B MIS18BP1 PCM1 RPLP2 MT2A SEPTIN7 AKR1C1 CKAP5 HSPA9 KPNB1 SMC1A NAP1L1 ELF2 TBL1X KIF4A MATR3
DIAPH3 TUBA1B SHOC2 CDK6 RDX FOXC1 PDIA6 CWC27 KIF18A XPR1 MYO9A RPS23 NPM1 NT5C2 KLHDC10 RSF1 AP3B1 CCNI IGF2R RBM25 RPL10A RFC3 SKP1 EIF4G2 CDCA2

Gene set: Tirabrutinib (hydrochloride)_AN3 CA
Tirabrutinib (hydrochloride) perturbation in AN3 CA cell line (Tahoe Therapeutics)
